Gene list: icSARS CoV_48Hour_23365422_GSE33267
Species: Homo sapiens
Database: Harmonizome dataset GEO Signatures of Differentially Expressed Genes for Viral Infections
Study: GSE33267
Link: http://www.ncbi.nlm.nih.gov/geo/query/acc.cgi?acc=GSE33267
Set type: virus perturbation
Association: gene-virus associations by differential expression of gene following viral infection
Measurement: gene expression by microarray

Increased expression (300):
ANKLE1, SLC19A1, MSH5, INPP5J, MT2A, ROMO1, OR2M4, CYP11A1, CFAP300, PRR11, UCHL1, STARD4, NGF, KANK1, MOG, PHF20, DUSP10, SLC4A5, CORO1B, G6PD, ART3, IL17B, ZNF70, GC, IFT56,
IFT172, TBC1D7, C9orf40, CSN1S1, MARCHF3, CRYBA2, BNIP2, ANKRD40, H4C1, DTYMK, SSTR3, RUSC1, TJP3, CDY2A, PRKAA1, PTX3, POU2F3, KRABD3, STAMBPL1, DCAF17, DDX19A, ADM2, DHDDS, RHEBL1, NECAP2,
KBTBD6, DMRT3, WHRN, YY1, PLA2G4D, ABCA1, AR, STRN4, TIPE3, B3GALNT2, SIGMAR1, LINC02897, CCDC102A, RILPL2, PEX5L, OXSM, CILP2, PHTF2, ZBTB7A, SLC39A10, PART1, TMX1, SLC16A9, QPCTL, DNAH12,
PGA3, NR4A1, PRMT2, SKP1, FAM151B, GUSB, PVRIG, EIPR1, HSPB9, ABHD14B, PRDX1, SESN3, BACE1, KLK2, DRC3, PPEF2, ANXA6, TMCC3, ZBTB7B, ANKRD23, BMP2, GTPBP3, HES3, RPL11, KCTD19,
ADORA3, ORC6, CNOT8, NCOA6, CCDC27, THBS1, TCL1A, FAAH2, EXOSC5, IL6, STAC3, NODAL, PMS2P4, KLK7, IFIT3, ZNF226, XAF1, ENPP5, SLC4A4, IQUB, PDZK1, PANK4, TNIP3, LRRC52, ASCL3,
MFSD8, GSTM4, HCN3, SMTNL2, ZC3H7A, NRIP1, DCPH1, MIR23AHG, BIRC2, RUSF1, AMDHD1, HCP5, USP18, KLF4, POLR2G, TBCB, GFM2, SGSM1, KRTAP1-1, ALG3, TMEM154, ECI2, HSD17B10, GPR15, ARFGAP2,
COMP, BCAR1, EFCAB11, FNDC11, NAPEPLD, SP100, RIPOR3, C2orf81, LCORL, OSGIN1, TXNDC17, BMX, GLYCTK, HOXC10, CPA3, SLC66A3, ITIH4, SLC35D2, ZNF197, LIN54, ST8SIA6, SACK1F, ZFX, BDKRB1, PSMA8,
PCDHGA8, VMO1, GZMK, PER2, LOC643623, PPP2R5E, IL2RA, OR8D4, PLLP, ZC3H12C, MBD3L1, GUCA2A, MRPS24, PSD, EYA3, COPB2, CENPB, PLA2G4C, SPON1, TRIM25, SPRR2G, THY1, HEMGN, MUC19, LPAR3,
C16orf82, LOC100505851, DPEP3, TNFSF14, ABCA5, CA1, TMEM196, PDF, NR1D2, LRBA, VCF1, SNX13, TMEM109, ZNF473CR, TECTB, SCNN1D, ZNF689, NOX4, TNFRSF25, MYO5B, NOL6, ZNF44, USP20, SPINK7, KLHL6,
SSRP1, GDF5, PPP1R1C, MON1A, CD68, PRKAB1, LYZL1, LOC286071, FGD4, AGFG2, NIPBL, TJAP1, IRX2, PCDHB19P, CLDN18, TUBA1B, MMAB, SNTG2, GNB4, PNMT, GPC5, PLN, ELAC2, DAG1, TEX44,
LRRC1, RANBP9, MMP8, AQP9, RNASE10, WAPL, RUVBL2, TRIP11, RPA2, CRELD2, TMEM156, XKR4, N4BP1, ZNF738, ADGRF5, SKIC2, MCRS1, H2BC4, CMC1, ZNF532, ATP1B4, MISFA, PNPLA5, RHOD, FRAS1,
PRSS58, RTRAF, NOTCH1, SMU1, LONP1, APMAP, ZNF432, CIMIP2A, PLD6, ZNF624, CCDC166, SCAF4, TOMM20L, TMEM88, EWSAT1, DHX57, LIN7B, GBA2, MTO1, TNNI3, IRAK2, CHD2, ABCF2, ZNF19, NEXN

Decreased expression (300):
TRPV1, LRRC25, TOMM40, ARAF, WARS1, GCM1, LMNB2, RAB11A, COPE, KLC1, CYTH1, TSHZ1, MSC, OXA1L, USP30, LOC285628, KERA, PNO1, SERINC2, MTOR, ANGPT2, BNIP1, CENPO, RBM39, ROM1,
RHOB, SNORD20, CTDP1, BCL2L1, C1D, CDPF1, CPA2, POPDC1, GLRB, VRK1, CRACD, RBMX, GGT1, GOLGA7B, UBOX5, FAM161A, MED26, PIN4, MRPL12, NLRP3, KDM4A, METTL25, SLC20A2, THAP2, FBXW11,
LARS2, NRP2, TOX4, MCCC2, RPL14, CNIH2, GEMIN4, CEBPG, ADSS1, PAEP, COPS7A, RNMT, SF3B4, LOC440934, RFC2, DZIP1L, HBP1, JAK3, PDLIM7, UBQLN4, PEX16, PARP11, ZC3HAV1, ANK2, THOC2,
PTGES2, GREB1, PPP2R5A, SESTD1, AIMP1, SF3A3, MAF1, CCDC51, PHF5A, FANCD2, UBXN7, HOXB8, ZNF775, HECTD2, FAM171B, TIMM9, TFPI, ITGB1, UBE2R2, DMXL1, SV2B, TCEA3, ZSWIM2, ZBTB41, ITPKC,
SCP2, SULF2, BIN3, MMACHC, GRHPR, PLSCR1, TASP1, TRIM46, AAMP, MGAT5, ITPRID2, BMPR1A, HOOK3, RBM6, EFNB2, POU2F1, LRRC56, DPAGT1, JHY, FRK, ASB18, FRS2, WNK2, GLB1, XPA,
SLFN12L, KHDRBS2, ALKBH5, ADH7, LUZP1, NKRF, LINC02249, KCNA10, RBBP6, HAGH, PPP2CA, MTR, DANCR, PPIP5K2, MOGAT2, DHRS7, AKNA, FBL, OR1G1, RTL9, FBXL4, NMT1, UFSP2, DSTN, GORASP1,
TPD52L2, BCAT2, PLEKHB2, CDK14, MCM10, MRPL48, GALNT4, AEBP1, PPIB, RNF122, TGM1, PRR23A, ZBTB9, TMEM267, LIX1, MLST8, TMIGD1, ARHGDIG, HDAC1, DHX35, CDKL2, ANO4, JCAD, TSTD1, RPS6KA1,
ZNHIT2, RASD1, ATP6V0C, AP2A2, ATP6V1G3, PGLYRP1, MTG1, TMEM97, NPHP4, TSC22D3, U2AF1L4, ZNF335, UGT8, C11orf68, GNG7, ZBED1, CD79B, BTNL9, SUPT3H, CLEC4D, PSMC6, HNRNPH2, F5, ATP6AP1L, BPIFB1,
PDZRN3, PPM1L, ATP5PO, SLC16A5, FARS2, LDAF1, ZNF764, TAF9B, SPATA13, ST3GAL1, P2RY12, LIPT1, IPO11, HSFY1, KIF18A, ABI1, LUZP2, C10orf53, TMEM163, ZBTB20, NXPH1, APBB2, SHPRH, MOCS1, MIMS2,
FSAF1, RASIP1, SYT15, SNRNP27, ZFAND6, ANG, CDC5L, UBE2Z, MAP1A, OPRM1, ALOX15B, KRTCAP2, COL24A1, HDLBP, C1QTNF5, SLC25A11, NACC2, OR5P3, CCNP, TSN, MIR4453HG, ARHGEF6, XPO5, AK1, ANAPC10,
ZIK1, KCTD1, REXO2, VPS36, MCRIP2, DHCR24, SMC5, EIF4H, KRT5, PTPN2, TMPRSS2, ENTR1, BEX3, TICAM1, STK32A, CEBPZ, RAB12, RAB8B, RBP7, EPHA3, PEBP1, PLEKHM1P1, RNF180, SLC5A8, ITPRIP,
TNFSF15, SFR1, HEXB, PHF6, PIAS1, KCNG4, OR11H4, MTAP, MICALL2, TTC34, ZFP92, TMEM234, TLCD4, TRDMT1, DSCC1, AIG1, ANKRA2, TUBB4A, VKORC1, SOX2, PITPNC1, LPGAT1, RETN, PRLHR, VCF2
